Gene list: Pentobarbital-20 mg/kg in Water-Rat-Liver-1d
Species: Rattus norvegicus
Database: Enrichr library DrugMatrix
Set type: genes differentially expressed in rat or human cells and tissues after a compound
Resource: https://ntp.niehs.nih.gov/drugmatrix/

Up-regulated or higher (333):
Aadac, Abat, Acads, Acox2, Acsl1, Acsl5, Adra1b, Adtrp, Agpat2, Ak2, Akr1c14, Akr1c3, Akr1d1, Akr7a3, Alb, Anapc2, Ang, Ankrd13c, Aopep, Apoa1, Apoe, Araf, Arf5, As3mt, Asxl1,
Atp5f1a, Atp5f1c, Atp5f1d, Atp5mc3, Atp5mf, Atp5po, Avpr1a, Azgp1, Baat, Bag1, Banf1, Bckdhb, Bcl7c, Btf3l4, C1h11orf58, C1s, C3, C4bpa, C4bpb, C5l1, C9, Calm2, Capn15, Cbs, Cdip1,
Cela1, Cept1, Cert1, Ces1e, Cfi, Cfl1, Chchd3, Churc1, Cldn3, Clta, Cmbl, Cmc1, Comt, Copb2, Cops2, Cox18, Cox7b, Cp, Crot, Csad, Cth, Ctsd, Cycs, Cyp2a2, Cyp2c22,
Cyp2c6, Cyp2e1, Cyp3a23-3a1, Cyp51, Cyp7a1, Cyp8b1, Dapk1, Dars1, Dazap1, Decr1, Depp1, Dmgdh, Dnajb9, Uox, Dpys, Dstn, Ebp, Echs1, Eci3, Edf1, Eef1b2, Eif2s2, Eif3h, Eif4e2, Emc3,
Ephx1, Eps8l2, Etfb, Ethe1, Faap24, Fabp1, Fads1, Fads2, Fahd1, Fbxw5, Fetub, Fgb, Fmo5, Foxa3, Ftcd, Fth1, Gabarap, Gc, Gch1, Gclc, Gclm, Ghdc, Gjb1, Glod5, Gls2,
Glul, Golm1, Gsta2, Gstm1, Gsta3, Gstt3, Gtf2h5, H2az2, Hadhb, Havcr1, Herpud1, Hibadh, Hmga2, Hmgb1, Hnrnpa1, Hnrnpk, Hoga1, Hpn, Hrg, Hsd17b10, Hsd17b12, Hsd3b7, Hspa8, Hspb8, Hspe1, Ibsp,
Icam1, Id2, Idi1, Il1rap, Inhbe, Irak1, Itih3, Itih4, Katnbl1, Kcna2, Kdelr1, Kmt2b, Lactb2, Ldhal1, Lgals8, Lipc, Ltap1, Luc7l2, Mdh2, Memo1, Mgat3, Mgat4b, Mgst1, Mpc1, Mpst,
Mrpl14, Mrpl18, Mrpl30, Mrpl50, Mrps23, Mrps35, Msmo1, Msrb1, Mst1, Mtss1, Myh9, Naxd, Ndfip1, Ndufa5, Ndufb10, Ndufv2, Nipsnap3a, Nit2, Nlgn2, Nme2, Nop10, Nptxr, Nqo1, Nsdhl, Oaf,
Osgin1, Oxa1l, P4hb, Pabir1, Pacc1, Papolb, Papss1, Pbld1, Pcbp1, Pdcd6, Pdcd6ip, Pdia3, Pdk2, Pdlim1, Perp, Pfdn5, Pgk1, Pgrmc1, Pgrmc2, Pkd2, Pklr, Pld2, Plg, Plin3, Pola2,
Polr2f, Pon2, Pop5, Popdc2, Ppm1f, Ppp4r3a, Prelid1, Psma4, Psmb10, Psmb7, Psme1, Psme2, Ptcd3, Rab5if, Rad23b, Rai14, Ran, Rbis, Rbm8a, Rbp1, Rdh7, Reep6, Retsat, RGD1309362, RGD1564906,
RGD1565157, Rida, Rnaset2, Rnf130, Rpl10a, Rpl23, Rpl29, Rpl32, Rpl35a, Rpl39, Rps10, Rps17, Rps19, Rps3a, Rps5, Rps6, Rps7-ps20, Rps8, Rpsa, Sars1, Sc5d, Scn4a, Sdf4, Sdhd, Selenbp1,
Selenof, Selenop, Serpina10, Serpina3c, Serpina7, Serpind1, Serping1, Serpini2, Shmt2, Slc10a1, Slc22a18, Slc25a10, Slc27a2, Slc2a2, Slpi, Smpd1, Snx2, Sparcl1, Srsf11, Stard10, Stip1, Stmn1, Stmp1, SULT1C1, Swi5,
Tacr1, Tagln2, Tbca, Tceal9, Tgoln2, Timm13, Tm4sf4, Tmed2, Tmem150a, Tmem208, Tmt1a, Tnf, Tnfaip1, Tnfrsf9, Tnfsf12, Tram1, Tsc22d1, Tuba1b, Txndc12, Txndc15, Ugp2, UGT1A6, Ugt2b15, Upb1, Uqcrh,
Vdac2, Vdac3, Vkorc1, Vps51, Yars1, Ybx1, Zfand6

Down-regulated or lower (267):
Klf9, Vegfa, Cyp2c11, Sar1b, Uqcrc2, Sparc, Mpnd, Tsku, Rnf5, Magt1, F10, Cpb2, Atp5mc1, Hp, Ppa1, Cib1, Clpx, Grhpr, Pemt, Hao2, Alcam, S100b, Slco2b1, Txn1, Egfr,
St3gal6, Larp7, Rps15, Kmo, Gbe1, Acaa2, Ca3, Psme4, Cdv3l1, Cd1d1, Zfp598, Hal, Pon1, Tubb4b, Prdx4, Vps29, Tmed7, Rpl10, Tat, Dcxr, Akr1a1, Ube2z, Acadl, Srd5a1, Prdx1,
Agxt2, Hprt1, Ccl6, Rarres2, Kynu, Apoa2, Gk, Ccdc47, Pxmp4, S100a16, Abi1, C17h6orf62-ps1, Laptm4b, Lrp1, Snrnp25, Cox19, Stac3, Rps11, Cavin3, Cyp2f4, Ammecr1l, Spp2, Mtarc2, Acsl4, Tfrc,
Inmt, Cmtr1, Cyp3a18, Tmem205, Cul3, Gnmt, Acly, Hacl1, Gamt, Sigmar1, Rpl6, Rrp7a, Acox1, Hmgn1, Lypla2, Dnase1l3, Coa5, Asgr1, Ndufb8, Cstb, Fcna, Proc, Plbd2, Masp2, Dlc1,
Slc40a1, Pecr, Use1, Otc, Tspan12, Mogs, HSD3B, Abcb11, Kansl2, Sult2a1, Pck1, Lage3, Nfe2l2, Rnf114, Bkgd, Spcs3, Wbp1l, Fermt2, Gda, Osbpl9, Aox1, Nap1l4, RGD1561181, Ttc1, Spag9,
Cpt1a, Pmvk, Dyrk2, Mif, Prodh2, Smim14, Cdo1, Bcas2, Slc38a2, Rps20, Agl, Ubqln1, Hsd17b6, Ndufb11, Sult1e1, Atp6ap2, Cd74, Sod2, Tspan31, Plcg1, Btf3, Cyb5a, Orm1, Hbs1l, Tmed10,
Tln2, Pgap6, Sdhb, Stat2, Pigr, Washc3, Sod1, Carhsp1, Gspt1, Creg1, Ttc13, Plpp3, Rnase4, Dexi, Kmt5c, C13h1orf115, Rnf10, Pxmp2, Lamtor2, Znrf1, Tpt1, Sumo3, Ugdh, Tcp1, Acaa1b,
CES5, Asic3, Abhd14b, Rnf19a, Psmg1, Rhog, Fmo1, Snw1, Uqcc2, Isca2, Fabp7, Cdc42, A2m, Phb2, Tmed9, Abtb2, Fndc3a, Khk, Abhd8, Tmcc2, Nipsnap1, Nit1, Eif5, Fasn, Adh1c,
Tmem50a, Sult1a1, Nrbp2, Cdh1, Marchf6, Tst, Nfib, Cops9, G0s2, Lamp1, Usp38, Plk2, Ahcy, Prkd3, Kat2b, Pigu, Abhd17c, Bach1, Fahd2a, Akap4, Aldh6a1, Adora3, Pccb, Pfkfb1, Nrep,
Gnb1, Pttg1ip, Ldha, Ube2b, Mrpl10, Sert1, Lcat, Serp1, Cd302, Mat1a, Wbp2, Adipor2, Sub1, Farsb, Grn, Cideb, Enpep, Ttn, Fbxo9, Pnrc1, Cpn1, Uso1, Canx, Serpina3m, Eif4g2,
Apoc1, Slc25a30, Scp2, Aif1, Zfp36l1, Prodh1, Dst, Apcs, Mbl1, Insig2, Wfdc2, Acad8, Map2k5, Adi1, Serpina3n, Ppp1r3c, Aldh3a2
